# SIGLEC10

Organism: Homo sapiens
Source: Harmonizome dataset LINCS L1000 CMAP CRISPR Knockout Consensus Signatures
Set type: gene perturbation
Association: gene-gene associations by differential expression of gene A following perturbation of gene B
Measurement: gene expression by L1000 assay

sialic acid binding Ig-like lectin 10. SIGLECs are members of the immunoglobulin superfamily that are expressed on the cell surface. Most SIGLECs have 1 or more cytoplasmic immune receptor tyrosine-based inhibitory motifs, or ITIMs. SIGLECs are typically expressed on cells of the innate immune system, with the exception of the B-cell expressed SIGLEC6 (MIM 604405).[supplied by OMIM, Jul 2002] (NCBI Entrez Gene Database, 89790)

Increased expression (250):
SIRT3 TFPI2 TM9SF3 LCN2 GAPDH S100A10 ZBTB18 LTF PLAAT4 NPY MXRA7 SAT1 TACSTD2 LGALS3 RGS10 TUBB2A MYBPC1 KCNJ16 TM4SF1 MET TNFSF10 SERPINA1 IFITM1 CTSB LPAR6
DLK1 PGGHG ANXA1 NKX3-1 WFDC2 SORL1 LAMC2 STEAP1 PLAUR MSMB LEF1 XIC RELB TRIP6 NIBAN1 CFB TNFRSF10B TRIM22 ZDHHC6 GOLM1 GSDME STAT1 TARP MPP1 MMP7
NPC2 IL2RG GABARAPL1 IFITM2 PROM1 PDLIM4 SMURF2 IFITM3 ATF3 KRT14 ADD3 NPM3 SC5D DNTT SEC14L2 PDZK1IP1 HACD1 KDELR3 GSTP1 SOX9 S100A11 TMOD1 EIF3F INHBA PTHLH
GALNT3 TGM2 RCAN1 CAPG KLK3 PMEPA1 H2AC6 SPATS2L FKBP11 PDE4DIP CLDN10 H1-0 CEMIP RNASET2 COCH ACP3 RAB13 SMS ANPEP GNAS MYOF KLK2 ST8SIA1 PARP12 FKBP10
CD9 GMPR MYL6B CHI3L2 DIRAS3 BIK ELF3 LGALS3BP AGT ALOX5 CD151 PTK2 GABRP SPOCK1 UBE2L6 PRPF4 MYO1C RAD23B FXYD5 RETREG3 PSMB8 CYP1B1 MRPL40 CD74 VCAN
CD3D PLSCR1 CRYAB PSMB9 PLK2 MICAL2 GPX1 RIC8A SRRD SHTN1 CYTL1 PDCD4 HERC6 ITGAV SORD RPL36 TAPBP CDH2 ATP13A3 KRT18 GALNT2 NAT1 RCBTB2 ARPC3 TGIF1
NEU1 COX15 TGFBI VAMP5 FN1 BTF3P11 BTG2 ZDHHC4 BIN1 GDI2 MTIF2 GREB1 IL1RAP SVIL MRPS28 SLC35D2 SERPINB2 KLK11 IKBKE TNFRSF12A SCN3A FAM111A SH3TC1 ARG2 MT1F
CCL20 CD2 SLC16A4 ERGIC3 RRAS CMPK1 PENK FUCA1 MAGEB2 COLGALT2 IFT20 ICAM2 TSC22D1 C3 TPD52L2 ACTN2 GYPC TNFAIP3 ERP29 RGS20 NUDT4 HSPA1A CXCL8 TAF10 CTSH
RPS26 DKK1 QPCT SLN NBL1 ERGIC2 ITGB3 R3HDM4 NALF1 SCG5 ZNF410 AK4 PLS3 CNTN1 CDC37L1 CKM IFRD2 MYL2 ECHS1 FXR1 TGFA PABPC4 PLIN2 NCOA4 CCNI
MLF1 IFI16 GYG1 TPST2 BUB3 OLA1 CD7 TPD52L1 SNX6 PICALM DNAJC12 LETMD1 NDFIP1 EIF5B ATP5F1E IER3 VNN1 ASNS SHOC2 IMPDH2 SELL C1orf54 TNKS2 DHDDS THBS4

Decreased expression (249):
USP7, FABP4, ACKR3, TOX3, DNMT3A, HPGD, NFATC3, CFD, ADH1B, TIMP3, MAP7, S100A9, EMP2, CRK, KDM5D, S100P, TMSB15A, GUSBP3, SLC38A1, SLIT2, CXCL14, SDC2, S100A8, CRABP2, PTPRN2,
MYH11, TIMM17B, MARCKS, RAPGEF5, CLC, DDX3Y, EIF1AY, PCK1, DACH1, PRDX2, TBC1D9, SELENOP, CYB5A, GREM1, GPX2, FASN, ELANE, PDGFRA, TMEM45A, DNAJA3, PIR, TGFBR3, TNS3, ACTN4, CASP2,
CLIC5, SLC39A6, CD36, HILPDA, CD40, LIMCH1, TPD52, CENPX, FRZB, PDE2A, CBX1, ADGRF5, HSD17B2, SDC1, PPL, INSM1, ITGA6, SCGB2A2, IDE, RNASE1, PFKL, LITAF, CXADR, SERPINB5, RCAN2,
SPINK5, NFASC, OLFM1, FXYD6, SYNGR3, NR2F1, GSE1, ZMIZ1, KLF5, PCSK6, CA2, EEF1A2, C7, PBX1, AKR1B10, CDH11, GCH1, KRT20, CALML5, HBB, CHP2, GAS1, PHACTR2, CEACAM6, PRPF8,
COXFA4L2, LMAN1, BEX1, UGT2B17, TACC1, LMO3, INA, EIF4G1, KCNK3, PLPP3, SELENBP1, HIP1, DCLK1, AGTR1, MGLL, HMGN5, LRP8, PMP22, RAPSN, AQP3, AKR1C3, THY1, RPS4Y1, HOPX, PBX3,
NVL, DCN, CALD1, SLC6A8, CLEC3B, LCP1, ALDH3A2, CAV1, PODXL, AZU1, PIK3C2B, SH3BGRL, UBE2G2, SRSF1, ENPP2, CPE, TFDP1, MAP3K8, TENT4A, FLT1, CLCA4, ATP2A3, SRSF10, HACD3, CSNK1A1,
SNX7, SREBF1, SCGB1D2, TENT5A, TFF3, RBBP4, PDGFD, RNASE2, CRIP2, NDNF, LYPD3, UGT2B15, ZKSCAN1, MS4A4A, ANKS1A, ETS2, SPARCL1, COL14A1, ATP2C2, MECOM, SCNN1B, LRRC1, COX17, GLTP, RPS6KA5,
FGL2, NXN, DNASE1L3, CRISP3, GSTA1, GLOD4, FOXF1, FBN1, ATP8B1, RXRA, PPARG, ANKRD10, CCL14, COL4A3, TASOR2, CUL4A, CHGB, ROBO1, CTSK, CEACAM5, SPINK1, UVRAG, TPBG, DNMT1, ACTG2,
TFPI, PUM1, FABP1, CYP4B1, MYLK, EPPK1, TCF21, KIF1A, BCL11A, PRTN3, EGLN3, COLEC12, RARRES2, HPCAL1, RET, CLIC2, CKS1B, PKP2, DENND1B, ABCG1, PANK3, ADIRF, CCN5, SEMA6A, AKR1C1,
STMN2, BEX3, GDPD3, SLC12A2, ZNF652, PDGFRL, DMXL2, NETO2, NCOA3, KRT2, GCK, BTG1, MFAP5, RGS16, JMJD6, HSD11B2, NDUFA6, EXOC5, CA4, ZDHHC13, FAM13B, CLEC2B, CSDE1, CXCL12

Link: https://ncbi.nlm.nih.gov/gene/89790
